Organism: Homo sapiens
Source: Enrichr library LINCS L1000 Chem Pert
Set type: genes differentially expressed after treatment with a drug or compound
Resource: https://clue.io/

Up-regulated or higher (115):
AASS, ABHD6, ACTL7A, ADCY2, ADCYAP1, ADD3, ADH5, AKR1B1, ALDH18A1, ALG12, AMIGO2, AMZ2, APC2, ARHGAP19, ARHGAP22, ARID4B, ASRGL1, ATP2A3, ATP6V0C, ATXN2L, BCKDK, BCL10, BIRC2, C1orf56, C5,
CACYBP, CAPG, CAT, CCDC144A, CCL25, CCL5, CDC42EP1, CEP76, CLCNKB, CNOT1, CNPPD1, CNTN1, COLGALT2, CORIN, CPD, CSDE1, DBP, DCAF11, DHX9, DICER1, DUSP26, EDNRA, ENDOU, EPHX2, ERG,
FAM131B, FBXO9, FLJ42627, FOXC2, FOXRED2, FZR1, GHR, GPR22, GRN, GTF2H2B, GTF2H3, GYG1, H2BC8, HEMK1, HNRNPH2, HSD17B11, HSP90B1, HSPH1, IGHM, IPO7, ITGA2B, JPT2, LHX1, LMO4, MAIP1,
MELK, MNAT1, MVB12B, NOP14-AS1, NOS3, NPAT, NPEPL1, PATJ, PAX4, PHKA1, PKLR, PLCE1, PLS1, POLR1HASP, POU3F2, PRPF18, PTK2B, RAP1GAP, REEP4, RNMT, RPA1, RPA2, RPAIN, RPL18, RREB1,
RTN3, SERPINB13, SLC27A3, SMNDC1, SYDE1, TAFAZZIN, TANK, TBC1D1, TGFB3, TLCD3A, WASHC3, ZNF839, ZNF84, ZNRF4, ZP2

Down-regulated or lower (39):
- APPBP2 (amyloid beta precursor protein binding protein 2)
- ANAPC5 (anaphase promoting complex subunit 5)
- BCL7A (BAF chromatin remodeling complex subunit BCL7A)
- PCM1 (pericentriolar material 1)
- AFF3 (ALF transcription elongation factor 3)
- DIO1 (iodothyronine deiodinase 1)
- C6orf120 (chromosome 6 open reading frame 120)
- COPE (coat protein complex I subunit epsilon)
- ARHGEF7 (Rho guanine nucleotide exchange factor 7)
- CACNA1I (calcium voltage-gated channel subunit alpha1 I)
- GARRE1 (granule associated Rac and RHOG effector 1)
- ABCE1 (ATP binding cassette subfamily E member 1)
- CYP3A43 (cytochrome P450 family 3 subfamily A member 43)
- HFE (homeostatic iron regulator)
- HRK (harakiri, BCL2 interacting protein)
- CDK10 (cyclin dependent kinase 10)
- MAMLD1 (mastermind like domain containing 1)
- ECEL1 (endothelin converting enzyme like 1)
- ALDH1A2 (aldehyde dehydrogenase 1 family member A2)
- MBNL1 (muscleblind like splicing regulator 1)
- CAPRIN2 (caprin family member 2)
- RAB11FIP2 (RAB11 family interacting protein 2)
- CNTNAP1 (contactin associated protein 1)
- PPIG (peptidylprolyl isomerase G)
- CCL18 (C-C motif chemokine ligand 18)
- FERMT2 (FERM domain containing kindlin 2)
- CMA1 (chymase 1)
- FLOT1 (flotillin 1)
- DCAF7 (DDB1 and CUL4 associated factor 7)
- ARFRP1 (ARF related protein 1)
- ADGRE5 (adhesion G protein-coupled receptor E5)
- ARID1A (AT-rich interaction domain 1A)
- ERBB2 (erb-b2 receptor tyrosine kinase 2)
- ATP6V0A2 (ATPase H+ transporting V0 subunit a2)
- CHRNG (cholinergic receptor nicotinic gamma subunit)
- EBP (EBP cholestenol delta-isomerase)
- PLEKHH3 (pleckstrin homology, MyTH4 and FERM domain containing H3)
- CLTB (clathrin light chain B)
- NRAS (NRAS proto-oncogene, GTPase)

Gene set: CPC005 A375 6H-bmy 45778-10.0
